Organism: Homo sapiens
Source: Harmonizome dataset CMAP Signatures of Differentially Expressed Genes for Small Molecules
Set type: small molecule perturbation
Association: gene-small molecule associations by differential expression of gene following small molecule perturbation
Measurement: gene expression by microarray

Increased expression (99):
- CLDN8 (claudin 8)
- TAOK2 (TAO kinase 2)
- CROCC (ciliary rootlet coiled-coil, rootletin)
- OPTN (optineurin)
- BAIAP3 (BAI1 associated protein 3)
- STK24 (serine/threonine kinase 24)
- TBCD (tubulin folding cofactor D)
- SAMD9 (sterile alpha motif domain containing 9)
- COPE (coat protein complex I subunit epsilon)
- ATP6V0E1 (ATPase H+ transporting V0 subunit e1)
- MTERF4 (mitochondrial transcription termination factor 4)
- ADCY6 (adenylate cyclase 6)
- CASP2 (caspase 2)
- ZNF253 (zinc finger protein 253)
- ANKRD26 (ankyrin repeat domain 26)
- CCPG1 (cell cycle progression 1)
- CPNE7 (copine 7)
- CDK12 (cyclin dependent kinase 12)
- SYDE1 (synapse defective Rho GTPase activating protein 1)
- PIGC (phosphatidylinositol glycan anchor biosynthesis class C)
- NUP205 (nucleoporin 205)
- CTNND2 (catenin delta 2)
- EXD3 (exonuclease 3'-5' domain containing 3)
- CTH (cystathionine gamma-lyase)
- ICOSLG (inducible T cell costimulator ligand)
- TMEM53 (transmembrane protein 53)
- SCG5 (secretogranin V)
- PATJ (PATJ crumbs cell polarity complex component)
- ZBTB7A (zinc finger and BTB domain containing 7A)
- SLC9A8 (solute carrier family 9 member A8)
- KDM6B (lysine demethylase 6B)
- ABCA7 (ATP binding cassette subfamily A member 7)
- ZNF358 (zinc finger protein 358)
- FBN2 (fibrillin 2)
- FOXN3 (forkhead box N3)
- GGA1 (golgi associated, gamma adaptin ear containing, ARF binding protein 1)
- STK4 (serine/threonine kinase 4)
- ASPSCR1 (ASPSCR1 tether for SLC2A4, UBX domain containing)
- CPEB1 (cytoplasmic polyadenylation element binding protein 1)
- RAB28 (RAB28, member RAS oncogene family)
- TRMT1L (tRNA methyltransferase 1L)
- USP22 (ubiquitin specific peptidase 22)
- ARHGAP45 (Rho GTPase activating protein 45)
- MYH15 (myosin heavy chain 15)
- ZBTB39 (zinc finger and BTB domain containing 39)
- SLC48A1 (solute carrier family 48 member 1)
- CCDC68 (coiled-coil domain containing 68)
- GLS2 (glutaminase 2)
- OGFR (opioid growth factor receptor)
- CRY2 (cryptochrome circadian regulator 2)
- MBD1 (methyl-CpG binding domain protein 1)
- DVL2 (dishevelled segment polarity protein 2)
- PTPN21 (protein tyrosine phosphatase non-receptor type 21)
- TRMO (tRNA methyltransferase O)
- AGPAT3 (1-acylglycerol-3-phosphate O-acyltransferase 3)
- RHPN1-AS1 (RHPN1 antisense RNA 1)
- TK2 (thymidine kinase 2)
- ELOVL2 (ELOVL fatty acid elongase 2)
- NUFIP1 (nuclear FMR1 interacting protein 1)
- SEL1L (SEL1L adaptor subunit of SYVN1 ubiquitin ligase)
- ZNF671 (zinc finger protein 671)
- CTNS (cystinosin, lysosomal cystine transporter)
- JPT2 (Jupiter microtubule associated homolog 2)
- HLX (H2.0 like homeobox)
- F11R (F11 receptor)
- MINK1 (misshapen like kinase 1)
- SNAPC2 (small nuclear RNA activating complex polypeptide 2)
- CLU (clusterin)
- IRF2BP1 (interferon regulatory factor 2 binding protein 1)
- MUC3A (mucin 3A, cell surface associated)
- STX2 (syntaxin 2)
- CLN6 (CLN6 transmembrane ER protein)
- TRIM3 (tripartite motif containing 3)
- C1orf116 (chromosome 1 open reading frame 116)
- ASAP3 (ArfGAP with SH3 domain, ankyrin repeat and PH domain 3)
- PPIL2 (peptidylprolyl isomerase like 2)
- LZTR1 (leucine zipper like post translational regulator 1)
- LOC81691
- SNX13 (sorting nexin 13)
- RABGAP1 (RAB GTPase activating protein 1)
- PLD1 (phospholipase D1)
- ITPKA (inositol-trisphosphate 3-kinase A)
- GPR19 (G protein-coupled receptor 19)
- NBR2 (neighbor of BRCA1 lncRNA 2)
- AKAP13 (A-kinase anchoring protein 13)
- SUGCT (succinyl-CoA:glutarate-CoA transferase)
- KLF12 (KLF transcription factor 12)
- MFHAS1 (multifunctional ROCO family signaling regulator 1)
- DXO (decapping exoribonuclease)
- NDUFA5 (NADH:ubiquinone oxidoreductase subunit A5)
- MCM9 (minichromosome maintenance 9 homologous recombination repair factor)
- HEMK1 (HemK methyltransferase 1, mitochondrial release factors N(5)-glutamine)
- AGPAT4 (1-acylglycerol-3-phosphate O-acyltransferase 4)
- ADAP1 (ArfGAP with dual PH domains 1)
- SEMA5A (semaphorin 5A)
- ZNF710 (zinc finger protein 710)
- LAMA4 (laminin subunit alpha 4)
- HOXB5 (homeobox B5)
- PHC3 (polyhomeotic homolog 3)

Decreased expression (100):
- ABHD17B (abhydrolase domain containing 17B, depalmitoylase)
- ACADSB (acyl-CoA dehydrogenase short/branched chain)
- ALDH2 (aldehyde dehydrogenase 2 family member)
- ALG12 (ALG12 alpha-1,6-mannosyltransferase)
- ARID5A (AT-rich interaction domain 5A)
- BMP4 (bone morphogenetic protein 4)
- BNC1 (basonuclin zinc finger protein 1)
- BTBD18 (BTB domain containing 18)
- C9orf40 (chromosome 9 open reading frame 40)
- CARD9 (caspase recruitment domain family member 9)
- CCL22 (C-C motif chemokine ligand 22)
- CDK18 (cyclin dependent kinase 18)
- CGREF1 (cell growth regulator with EF-hand domain 1)
- CHM (CHM Rab escort protein)
- CLCA1 (chloride channel accessory 1)
- CLDN1 (claudin 1)
- CLEC3B (C-type lectin domain family 3 member B)
- CLTCL1 (clathrin heavy chain like 1)
- COBL (cordon-bleu WH2 repeat protein)
- CORO1A (coronin 1A)
- COX6A2 (cytochrome c oxidase subunit 6A2)
- CTDP1 (CTD phosphatase 1)
- CYP26A1 (cytochrome P450 family 26 subfamily A member 1)
- DBNDD1 (dysbindin domain containing 1)
- DDN (dendrin)
- DRC4 (dynein regulatory complex subunit 4)
- EML4 (EMAP like 4)
- EPHX2 (epoxide hydrolase 2)
- EPS8L3 (EPS8 signaling adaptor L3)
- F3 (coagulation factor III, tissue factor)
- FILIP1L (filamin A interacting protein 1 like)
- FMO4 (flavin containing dimethylaniline monoxygenase 4)
- FNDC11 (fibronectin type III domain containing 11)
- GAS2 (growth arrest specific 2)
- GPR3 (G protein-coupled receptor 3)
- GPR6 (G protein-coupled receptor 6)
- H2AC14 (H2A clustered histone 14)
- H3C11 (H3 clustered histone 11)
- HTR1F (5-hydroxytryptamine receptor 1F)
- IFI44L (interferon induced protein 44 like)
- IFIT2 (interferon induced protein with tetratricopeptide repeats 2)
- IFNA14 (interferon alpha 14)
- IFT54 (intraflagellar transport 54)
- IL12RB2 (interleukin 12 receptor subunit beta 2)
- INF2 (inverted formin 2)
- IREB2 (iron responsive element binding protein 2)
- ITGA8 (integrin subunit alpha 8)
- KCNK10 (potassium two pore domain channel subfamily K member 10)
- KCNS3 (potassium voltage-gated channel modifier subfamily S member 3)
- KMT5A (lysine methyltransferase 5A)
- LINC00115 (long independently transcribed non-coding RNA 115)
- LMO7 (LIM domain 7)
- LRRC37A4P (leucine rich repeat containing 37 member A4, pseudogene)
- MAP3K20 (mitogen-activated protein kinase kinase kinase 20)
- MATN3 (matrilin 3)
- METTL16 (methyltransferase 16, RNA N6-adenosine)
- MICALL2 (MICAL like 2)
- MINDY3 (MINDY lysine 48 deubiquitinase 3)
- MNX1 (motor neuron and pancreas homeobox 1)
- NAA80 (N-alpha-acetyltransferase 80, NatH catalytic subunit)
- NEAT1 (nuclear paraspeckle assembly transcript 1)
- NEK11 (NIMA related kinase 11)
- NID2 (nidogen 2)
- NPFFR1 (neuropeptide FF receptor 1)
- ODR4 (odr-4 GPCR localization factor homolog)
- OPLAH (5-oxoprolinase, ATP-hydrolysing)
- OR7E156P (olfactory receptor family 7 subfamily E member 156 pseudogene)
- P2RY6 (pyrimidinergic receptor P2Y6)
- PDE12 (phosphodiesterase 12)
- PID1 (phosphotyrosine interaction domain containing 1)
- PLEKHB1 (pleckstrin homology domain containing B1)
- POU5F1B (POU class 5 homeobox 1B)
- PPP1R3C (protein phosphatase 1 regulatory subunit 3C)
- RARRES2 (retinoic acid receptor responder 2)
- RBFOX1 (RNA binding fox-1 homolog 1)
- RSPH14 (radial spoke head 14 homolog)
- RUNX1-IT1 (RUNX1 intronic transcript 1)
- SCN8A (sodium voltage-gated channel alpha subunit 8)
- SDC3 (syndecan 3)
- SEMA6B (semaphorin 6B)
- SERTAD3 (SERTA domain containing 3)
- SLC6A9 (solute carrier family 6 member 9)
- SLCO2A1 (solute carrier organic anion transporter family member 2A1)
- SPSB1 (splA/ryanodine receptor domain and SOCS box containing 1)
- SREK1IP1 (SREK1 interacting protein 1)
- SULT4A1 (sulfotransferase family 4A member 1)
- SYCP2 (synaptonemal complex protein 2)
- TENM1 (teneurin transmembrane protein 1)
- TICAM1 (TIR domain containing adaptor molecule 1)
- TRAPPC14 (trafficking protein particle complex subunit 14)
- TRIM25 (tripartite motif containing 25)
- UGT8 (UDP glycosyltransferase 8)
- WASF1 (WASP family member 1)
- ZMAT5 (zinc finger matrin-type 5)
- ZNF197 (zinc finger protein 197)
- ZNF219 (zinc finger protein 219)
- ZNF442 (zinc finger protein 442)
- ZNF552 (zinc finger protein 552)
- ZNF74 (zinc finger protein 74)
- ZNF816 (zinc finger protein 816)

Set: IC-86621-7548
